Gene list: CPC006 HA1E 6H-salermide-120.0
Species: Homo sapiens
Database: Enrichr library LINCS L1000 Chem Pert
Set type: genes differentially expressed after treatment with a drug or compound
Resource: https://clue.io/

Up-regulated or higher (186):
AASS ABCA4 ABCA5 ABCA6 ACTG1 ADAM11 ADCY2 ADCYAP1 ADH5 ADRA2A ADRA2B AK2 AKR1B1 ALDH7A1 ALG8 AMACR ANKRD17 ANP32A ANP32A-IT1 AP2S1 APBA1 APOE APOO APOOL AQP1
ARHGAP19 ARHGAP22 ARHGAP35 ARHGEF3 ARID1A ARID3B ARID5A ARID5B ARIH1 ARMC1 ARRB2 ASMT ASRGL1 ATP11A ATP1A1 ATP2B1 ATP2C1 ATP5F1D ATP6V0E1 ATXN10 BBX BCL10 BIRC5 BTBD2 BTF3P11
C1QA C2CD5 CA4 CACNG4 CACNG5 CAPN10 CARMIL1 CASP5 CCL25 CCR9 CD244 CDC40 CDH3 CENPS CEP76 CEP83 CEP85 CFH CHAT CHMP1B CIZ1 CLCNKB CLDN7 CLTA CNPY2
COIL COL10A1 COL1A1 COL8A2 COPZ2 CPD CTF1 CYP51A1 DDX18 DDX28 DERA DHRS12 DHTKD1 DLEC1 DMWD DPM2 DTNA DTNB EIF2S2 EMC7 EMX1 EN1 EPHA3 EPOR ESR1
EZH2 FAIM FAM149B1 FAM153A FBXL12 FERRY3 FLJ42627 FOXRED2 FUS GNLY GPATCH1 GPC1 GPR107 GPR22 GRN GTPBP1 GYS1 GZMA HAVCR1 HDAC6 HEMK1 HIC2 HLA-C HLF HNF4G
HNRNPAB HOMER2 HSD17B11 ICOS IGHM IKBKB IKBKE IKZF1 INF2 ING1 ITGA7 JPT2 KAT6A KIF1C KIF5C KNL1 LAP3 MCM3 MNAT1 NABP1 NALF1 NOTCH1 NR0B2 OR1F1 OTULINL
PAX4 PAX8 PCLAF PHKB PLCE1 POU5F1P4 PPIL2 PPP1CA PSMB5 PTK2B PWP1 RAD51C RBM15B REX1BD RHO RHOV SH3BP5 SIRT3 SLC14A2 SMC1A SMNDC1 SYK TAF4 TAOK1 TLCD3A
TMCO1 TRIM13 UBE2C UBQLN2 UGT8 UNC93B1 VAPB WASHC3 ZC3H7B ZNF148 ZWINT

Down-regulated or lower (94):
- ABCG1 (ATP binding cassette subfamily G member 1)
- ACOX1 (acyl-CoA oxidase 1)
- ACTL8 (actin like 8)
- ADA (adenosine deaminase)
- ADCK2 (aarF domain containing kinase 2)
- ADD3 (adducin 3)
- AICDA (activation induced cytidine deaminase)
- AKTIP (AKT interacting protein)
- ALDH9A1 (aldehyde dehydrogenase 9 family member A1)
- ALDOA (aldolase, fructose-bisphosphate A)
- ALPL (alkaline phosphatase, biomineralization associated)
- AOAH (acyloxyacyl hydrolase)
- APIP (APAF1 interacting protein)
- ARHGAP25 (Rho GTPase activating protein 25)
- ARL3 (ARF like GTPase 3)
- ART3 (ADP-ribosyltransferase 3 (inactive))
- ASF1A (anti-silencing function 1A histone chaperone)
- ATP5MJ (ATP synthase membrane subunit j)
- ATP8A1 (ATPase phospholipid transporting 8A1)
- ATP8B2 (ATPase phospholipid transporting 8B2)
- BBS4 (Bardet-Biedl syndrome 4)
- BGN (biglycan)
- BPIFA1 (BPI fold containing family A member 1)
- C11orf71 (chromosome 11 open reading frame 71)
- CAMLG (calcium modulating ligand)
- CCL22 (C-C motif chemokine ligand 22)
- CCND3 (cyclin D3)
- CD63 (CD63 molecule)
- CDC27 (cell division cycle 27)
- CDSN (corneodesmosin)
- CEP97 (centrosomal protein 97)
- CHEK2 (checkpoint kinase 2)
- CLEC1B (C-type lectin domain family 1 member B)
- CLEC7A (C-type lectin domain containing 7A)
- COPB2 (coat protein complex I subunit beta 2)
- COX7B (cytochrome c oxidase subunit 7B)
- CTNND1 (catenin delta 1)
- CYP4B1 (cytochrome P450 family 4 subfamily B member 1)
- DAXX (death domain associated protein)
- DDX3X (DEAD-box helicase 3 X-linked)
- DEFB1 (defensin beta 1)
- DMAC2L (distal membrane arm assembly component 2 like)
- DTX2 (deltex E3 ubiquitin ligase 2)
- DUSP7 (dual specificity phosphatase 7)
- EGFR (epidermal growth factor receptor)
- EGOT (eosinophil granule ontogeny transcript)
- EIF5A (eukaryotic translation initiation factor 5A)
- ELOC (elongin C)
- EPHB1 (EPH receptor B1)
- EPS8L1 (EPS8 signaling adaptor L1)
- EVA1B (eva-1 homolog B)
- FAT1 (FAT atypical cadherin 1)
- FLAD1 (flavin adenine dinucleotide synthetase 1)
- FLJ11292
- FRMD8 (FERM domain containing 8)
- FUBP1 (far upstream element binding protein 1)
- GNPAT (glyceronephosphate O-acyltransferase)
- GORASP2 (golgi reassembly stacking protein 2)
- H2BC5 (H2B clustered histone 5)
- HBB (hemoglobin subunit beta)
- HROB (homologous recombination factor with OB-fold)
- IDH3B (isocitrate dehydrogenase (NAD(+)) 3 non-catalytic subunit beta)
- KRT31 (keratin 31)
- LYRM1 (LYR motif containing 1)
- MAP4K4 (mitogen-activated protein kinase kinase kinase kinase 4)
- MAPKAPK2 (MAPK activated protein kinase 2)
- MELK (maternal embryonic leucine zipper kinase)
- MFNG (MFNG O-fucosylpeptide 3-beta-N-acetylglucosaminyltransferase)
- MPP3 (MAGUK p55 scaffold protein 3)
- NRG1 (neuregulin 1)
- NUS1P3 (NUS1 pseudogene 3)
- OLFML2B (olfactomedin like 2B)
- P4HA2 (prolyl 4-hydroxylase subunit alpha 2)
- PDE4DIP (phosphodiesterase 4D interacting protein)
- PLEKHH3 (pleckstrin homology, MyTH4 and FERM domain containing H3)
- POP4 (POP4 ribonuclease P/MRP subunit)
- PPIA (peptidylprolyl isomerase A)
- PPWD1 (peptidylprolyl isomerase domain and WD repeat containing 1)
- PRCP (prolylcarboxypeptidase)
- PSG3 (pregnancy specific beta-1-glycoprotein 3)
- PSMD9 (proteasome 26S subunit, non-ATPase 9)
- RECK (reversion inducing cysteine rich protein with kazal motifs)
- RPN1 (ribophorin I)
- STAT5B (signal transducer and activator of transcription 5B)
- STK39 (serine/threonine kinase 39)
- TBX10 (T-box transcription factor 10)
- TIMM22 (translocase of inner mitochondrial membrane 22)
- TP53BP1 (tumor protein p53 binding protein 1)
- TUBB6 (tubulin beta 6 class V)
- WDR83OS (WD repeat domain 83 opposite strand)
- ZNF274 (zinc finger protein 274)
- ZSCAN12 (zinc finger and SCAN domain containing 12)
- ZSCAN16 (zinc finger and SCAN domain containing 16)
- ZYX (zyxin)
